YL-54
Homo sapiens, Enrichr library LINCS L1000 Chem Pert Consensus Sigs

Set type: genes differentially expressed after treatment with a drug or compound
Resource: https://maayanlab.cloud/sigcom-lincs/#/Download

Up-regulated or higher (244):
TBX2, ZMPSTE24, MOCOS, CD40, PMP22, CRIP1, MELK, KDM6A, DDX10, DDX21, KLK5, NR4A2, CTSK, UPP1, SLC39A6, PDZK1IP1, MT1G, CRYAB, MAFF, EPS15, OTUD4, SMC1A, MAMLD1, PLAU, UTP18,
SLC3A2, KRT81, AHNAK, RRAS2, CX3CL1, PUM3, PIEZO1, SAV1, ZDHHC6, AKAP12, ZFP36L2, MCAM, MAP4K4, BTG3, POSTN, NUDT4, REG1A, CYCS, LSM8, STEAP1, IPO5, COL6A3, BHLHE41, NUDT11, NT5E,
RABGGTB, S100A10, CCL17, ARL4A, PODXL, CXCL2, MEX3C, SERPING1, SLC25A14, PLSCR4, MICU2, UBE2J1, GALNT3, HACD2, DDX3X, DKC1, PDGFRA, MMP7, ZDHHC11, CALB2, VCPKMT, SULF1, SPOCK2, TERF2IP, ASNS,
NNMT, STK26, RHOF, HOXB6, SUN1, SGK1, MICAL2, PALLD, MID1, MYC, TSPAN4, CCL11, ISCA1, BIRC2, EIF2S3, NRIP1, TBXA2R, GSDME, SPRY2, CHI3L1, JMJD1C, OSBPL3, UBE3C, SSBP1, STEAP1B,
CXCL8, ARHGAP5, CHRDL1, SLC4A4, MXRA5, NAMPT, RRS1, MGP, TRAPPC3, PCK2, GMFG, SOX9, LSM5, WASHC4, ATF1, REG1B, IRS2, MMP9, METTL1, CALD1, CCN1, COL11A1, PMAIP1, NOP16, HOMER1,
COL5A2, EIF5A, PSAT1, MT1F, TNFAIP3, CCL2, ZFPM2, TFPI2, CSGALNACT2, TEK, NOP14, NDUFAF4, TM4SF1, GRB14, UCHL1, CRY1, CDCP1, RUFY3, MT1M, LXN, GALC, TGIF1, WTAP, JADE2, KCNJ16,
PARP2, PTBP2, SOD2, SPP1, LY96, TM4SF4, UMOD, RNF6, GOLGA8A, CYP27B1, GNL2, CCL20, PARP12, ARHGAP29, PLAAT4, OSBPL10, GGT1, DOCK9, RBM34, PLAUR, ALDOB, PLAT, C1S, SFRP4, MRPL9,
RIOX2, ANXA1, EMP1, SLC7A5, RNF128, UTP11, PLA2G2A, SLC7A1, JCAD, KLK10, EGR2, ZNF589, AIMP2, EFR3A, MYBL1, HNRNPL, BGN, HSPA9, PLS3, DUSP10, CHGB, PGBD5, MYH11, FHL2, AMD1,
ADO, PLAAT3, JCHAIN, XPOT, SLC35G2, MRPL3, CASP2, SPINK1, GOLGA8H, DBI, TEX10, MT1H, PPP2R5E, MT1HL1, DNM1L, MT1X, FHOD1, TMEM158, HOPX, ARPP19, LUM, PTS, ATF3, NUP85, WT1,
LTBP2, DEPP1, TGM2, KLHL21, SLC30A1, SERINC5, ARFGEF2, MICALL1, HERPUD1, ANGPT1, CXCL5, PPP3CA, SPRY1, SPINK2, SLC35F2, TUBB6, ABCE1, GLA, CA2

Down-regulated or lower (247):
S100A14, KLF5, PLCB4, ISL1, PPP2R1A, FGFR3, KCNJ15, HSPA1A, TMPRSS4, COPE, FUCA1, SEC13, SLC15A2, SEMA4C, ADRB2, RIPOR2, GSTA4, CYP27A1, GFRA1, S100A2, HSPA8, AKR1C3, BASP1, CSF2RB, FAM13A,
FBN2, SULT1A1, SIX1, OLR1, MAL, POLR2J, BCL2A1, ALDOA, KDM5D, MVP, SERPIND1, SH3GLB2, DHRS3, PRKCSH, CGA, G6PD, SULT2A1, PECR, S100A12, S100A8, FYB1, MEIS2, DCLRE1C, TNNT1, TWIST1,
HMG20B, TBC1D2B, OLFM1, PRKAR2B, RNF167, BSG, HCLS1, QPRT, CD300A, GLUL, FPR1, ERBB2, ALDH3B2, FCN1, NR2F6, IFI44L, BTG2, PAK1, GCA, SELENOP, TGFBI, PFKL, TLR4, WFDC2, AKR1C2,
TUBB, PPBP, PEG3, DDX3Y, PTPRN2, FBN1, TNFSF10, SLC2A4RG, NMU, UCP2, CFB, CEACAM8, CEACAM6, ERGIC3, DHCR24, APOBEC3A, MSRB1, CTSH, EGLN3, UGP2, ANXA3, COL4A5, SELL, GNB2, SEMA3A,
PDK3, ARRB2, RAB11FIP1, STK10, SIRT3, CLIC2, PITX1, AMPD3, ABHD17A, CLU, RYBP, CDKN1B, LGALS3BP, SETD5, AAMDC, SLC2A10, SELENBP1, IMPA2, P4HA1, PLD3, TFF3, AKR1C1, GPI, CEP57, TREM1,
CYFIP2, ALDOC, CREB3L1, PRKCD, ARL3, C1RL, SMARCA1, KIF5C, SORL1, ENPP2, CEBPA, PSAP, SERPINF1, IDH2, MCOLN1, BST2, EIF1AY, CCR1, PBX1, CYP1A1, ADH1C, OASL, SULT1A2, CLEC3B, BRD3OS,
HSPA6, ACKR3, LYN, POR, ROBO1, MECOM, UQCRC1, GATA3, CX3CR1, TMEM230, PRDX2, IKZF1, BTBD3, SIX2, AXL, DAPK1, PNKP, FOXG1, TLR1, FGR, PRSS12, MARCKS, ARG1, SERF2, LSP1,
LRRC17, GLTP, ASCL1, IFIT1, SKP2, CSF1R, CLEC7A, GPR65, TXNIP, ZKSCAN1, GLG1, PCNA, ID3, NR1H2, FCGRT, DSP, ZNF91, IL10RB, SMCO4, CAPZB, KIF3B, S100A9, PRSS8, P2RY13, MB,
C3AR1, NDE1, AQP9, C5AR1, HPCAL1, PCYOX1, DDOST, SHOX2, PCSK6, PLAC8, GAA, ETNPPL, ID1, TMT1A, CEACAM5, RNASE1, CREB1, MNDA, DHRS2, DHCR7, PRKCH, CLIC3, ABCG1, CST3, FCGR3B,
IDI1, AP2M1, NCF2, PPP1CA, USP9Y, CKAP4, ACTB, KCNJ2, EPHX1, HNMT, PKM, OAS2, DLK1, PRMT1, CKB, TSPAN1, SPAG16, RPS4Y1, B4GAT1, CYB5R3, PXMP2, OAS1
